Gene list: Foxo1 KD mouse GSE6623 sample 505
Species: Mus musculus
Database: Enrichr library Gene Perturbations from GEO
Study: GSE6623
Set type: genes differentially expressed after knockdown, knockout, mutation or overexpression of the named gene
Resource: http://www.ncbi.nlm.nih.gov/geo/

Up-regulated or higher (363):
Serpine2 Zfp955a Ctsg Snrpd1 Dtymk Siral2 Csgalnact2 Sla Cd34 Manea Stk26 Trim30a Eeig2 Nudt3 Ncam1 A530017D24Rik Derl2 Mcfd2 Hax1 Elp2 Cmtm7 Gm14434 Asah1 Mpo Isca2
Anxa1 Tm6sf1 Slc22a3 Upf3b Chdh Rab8b Far2 Ect2 Mrgpra2a Thbd BC035044 Sh3bgrl3 Frmd4a 2210419D22Rik Etfb Cept1 Osbpl8 Gm10336 Morc3 Chordc1 Macroh2a1 Dstn Gng10 Myl6 Hnrnpa2b1
Zbed4 Vdac2 Tdg Ufc1 Dpy30 Casp7 Tm9sf3 Slpi Slc30a5 Snhg14 Cbfb Serp1 Rsl24d1 Rab32 Canx Tipin Lcp1 Nin Trappc8 Dcaf13 Actr2 Pet100 Sec16a Gm4596 Nnt
Pgam1 Tram1 Igsf6 Sgo2a Elane B4galt6 Extl2 Gapdh Srp54a Ogfrl1 Rwdd4a Gfi1 Utrn Spcs1 Tmbim6 Lgals1 Nxt1 Myl12b Tmem181b-ps Ncoa4-ps Cers6 Atp6ap2 Slc71a2 Fxyd5 Tmsb4x
Zfc3h1 Ssr1 Lmo2 Zc3hav1l Get1 Fli1 S100a9 Gm2897 Fbxl14 St8sia4 Tial1 Ireb2 Glo1 Capza1 Kdelr2 Ifi47 Akap11 Tma7 Ccnb1ip1 Ak4 Dkc1 Cebpa Cct6a Hsd11b1 Dhcr7
Mrpl44 Tgtp1 Tfec Rpl11 Foxo3 Cdk1 Tspan31 Tmx4 Cst7 Atad5 S100a8 Lpgat1 Med21 AU020206 Coro1a Mdh1 Casp1 Eif1ad Tyms Ostm1 Psat1 Spin1 Calm1 Elmod2 Tnks2
P4hb Snhg6 Dctn5 Mlec Pgk1 Rnaset2b Mob3a Cycs Ufsp2 Tfdp1 Tceanc Rnf111 Tcf20 Cox15 Stmn1 Idh1 Ptrh2 Dio2 Scamp2 Mlkl Pdia3 Mrpl24 Pik3r1 Cxcr4 Zfp518a
Lratd2 Rfx5 Gpi1 Ugdh Hsp90b1 Eno1b Senp3 Tmed7 Vasp Cited2 Cpne3 Psme2 Myb Trim25 B4galt7 Fam107b Gpd2 Sptssa Sec61g Krtcap2 B230337E12Rik S100a11 Dnajc15 Fstl3 Snhg5
Trim21 Ckap4 Tmed9 Atp5mk Atp6v0e Zfp217 Clec4a2 Gyg1 E430024I08Rik F13a1 Cd48 Agps Slc38a1 E430010N07Rik Psme1 Mapkapk3 Man1a Xist Slc35e3 Vps26a Nme2 Ppm1h Fkbp1a Ms4a3 Kctd20
Tasor Sem1 Lrrc40 Ppip5k2 Cry1 Rgs18 Zfp422 Dynlt1a GM3601 Tes3-ps Dcaf12 Pcna Pkm Gpr171 Taf5 Tnfaip8 Dnajc13 Scd2 Zfp26 Lnx2 Pclaf Msl3 Hhex Elovl5 Rbbp5
Poglut2 Tent5a Set 5930433N17Rik Coro2a Cd47 Vbp1 Cetn3 Abhd17b Rsrp1 Ap3s1 Tmem170b Prtn3 Macroh2a2 Tmem165 Prom1 Slc25a14 Spcs2 Bud31 Rab21 Rfx7 Luc7l3 Rps27l Sdf2l1 Zfp507
Actr3 Ptgr1 Hps3 Rab31 Parl Cdk6 Trem3 Rbms1 Mettl6 Slc36a4 Med7 Zbtb18 Hk2 Sgms2 Mgat5 Sh3bp5l Supt16 Rpn1 Stap1 Hmgn2-ps1 Psmb9 Rsbn1 Gm16374 Arfip1 Atp8b4
Ifitm3 Tmem18 Manf Ostc Arhgap11a B2m Casp8ap2 Mat2a B4galt1 Rpl17 Slc28a2 Ankrd28 Zfp763 Ly6c1 Tbc1d2b Klhl9 Spcs3 Dtx3l Chst13 Pisd-ps1 Nlrc5 Serpinb1a Cst3 Rbmxl1 Cpne1
Atp11b Arhgdib Ppib Ankrd46 Far1 Anxa3 Tuba4a 4930519L02Rik Mdc1 Abracl Chsy1 Fam111a Rasa2 Pkp4 Myc Cep97 Dnajc3 E2f3 Gm3373 Lbr Lyn Snhg4 Atp5f1e Pip4p2 Dbi
Gsr Cstf2t Gabpb1 Nkg7 Eif1a Uqcc5 Map3k5 Hp Zbtb14 Armcx3 Snord47 Zfp251 Apaf1

Down-regulated or lower (237):
Snhg12, Tent5c, Tal1, Ccl3, Nop53, Cd81, Gnl2, Rpl18, Cnih1, Egr1, Ftl2-ps, 5930436O19Rik, Hdgf, Ubald2, F2r, Malat1, Hsp90aa1, Tspan13, Rps28, Eif1, Csrnp1, LOC630855, Atp5f1d, Cyth3, Selenop,
Pnrc1, LOC100504949, D2Ertd612e, Rgs2, AI845619, Rpl13, Skil, Pmaip1, Snrpe, Ifrd1, 5830469G19Rik, Ctla2a, Hspd1, Klf6, Nfia, H3f3b, Chchd10, Dnajb9, Midn, Oaz1, Gpx1, Rgs10, Rpl38, Hmgb3, Golm1,
Tnfaip3, Rpl34, Rpl15, Mcl1, Pim3, Gm10269, Pde4b, Dhx9, Hmgn1, Ces2g, Gata1, Tsc22d2, Rpl26, Gm10268, Tmem14c, Mrpl11, Erdr1x, Pawr, Cxcl2, Cpsf4, Cd69, Insig1, Rhob, Prpf19, Clk1,
LOC100048552, Rpl10, Dusp1, Fosb, Smim3, Rpl19, E430024C06RIK, 5330406M23Rik, Tspan33, Rps14, Smg7, Rpl8, Psmb6, Rabgef1, Rps16-ps2, Eef1b2, GM19586, Gstp1, Slc3a2, Gm12508, Ermap, A730089K16Rik, Mthfd1, Cnppd1, Rpl39,
Mrps30, Zfand5, Ankrd13a, GM19420, Kdm6b, Jun, Hsph1, A130040M12Rik, 1200015M12Rik, Gata2, Nfkbiz, Selenow, Sgk1, Dusp5, Impdh2, Ftl1, Zfp36, Ero1a, 9430037O13Rik, Thbs1, Mrpl52, Gdpd3, Dusp6, Btg1, Gm10335,
H2bc23, Sfxn3, Alad, Rgs1, Smad7, LOC100503055, Cldn13, Rplp2, Foxo4, Chaserr, Jund, Gm4076, Atf3, Klf1, Lrrc8a, Paqr9, Ca1, Fth1, Egr2, Dvl1, Prdx2, Irf1, H2az1, Bcl10, A430102J17Rik,
Cct7, Sat1, Ccnl1, Smim1, Ahsp, Rpl36, Eif5a, Ppp2ca, Dnajb1, Elob, Cks2, Mt2, Ubc, Cd24a, Gm5805, Lyrm4, Hnrnpa1, Pim1, Glul, Hspa8, H2ac23, Adrb2, H2bc4, Rpl18a, St3gal5,
Gas5, Marcksl1, Srsf7, Aldh1a1, Cdkn1b, 1200016E24RIK, Slc14a1, Dek, Acss1, Gm5643, Bag1, Snhg1, Lrrc47, C1qtnf12, Nfkbia, Hspa1b, Rmdn3, LOC100503721, Sfpq, Upf1, Rpl7, Uba52, Gadd45a, Fau, Mt1,
Tsc22d1, Aqp1, LOC100504128, Zfp622, Zfp36l1, Ca2, Rps2, Pkig, Blvrb, 2410006H16Rik, Ier3, Mknk2, Adrm1, Rpl23, H1f2, Josd1, Gm10709, Mafk, Furin, 3930401B19Rik, Coq8a, Fos, Tnfaip2, Isca1, Rps26,
Rbm39, Ddx3x, Socs3, Ddit4, Asns, Zfp36l2, Gstm5, Klf10, Pklr, Ybx3, Urod, Riox1
